Organism: Homo sapiens
Source: Harmonizome dataset Tahoe Therapeutics Tahoe 100M Perturbation Atlas
Set type: drug perturbation
Association: gene-drug perturbation associations by differential expression of gene following drug perturbation
Measurement: gene expression by RNA-seq

Increased expression (100):
- SERPINE1 (serpin family E member 1)
- PABPC1 (poly(A) binding protein cytoplasmic 1)
- ACTG1 (actin gamma 1)
- ITGB1 (integrin subunit beta 1)
- AHNAK (AHNAK nucleoprotein)
- UPP1 (uridine phosphorylase 1)
- EEF2 (eukaryotic translation elongation factor 2)
- HSP90B1 (heat shock protein 90 beta family member 1)
- HSPA5 (heat shock protein family A (Hsp70) member 5)
- ELL2 (elongation factor for RNA polymerase II 2)
- TIMP1 (TIMP metallopeptidase inhibitor 1)
- TNFRSF10D (TNF receptor superfamily member 10d)
- VPS13B (vacuolar protein sorting 13 homolog B)
- MCL1 (MCL1 apoptosis regulator, BCL2 family member)
- ENTPD7 (ectonucleoside triphosphate diphosphohydrolase 7)
- CD68 (CD68 molecule)
- STC1 (stanniocalcin 1)
- SHANK1 (SH3 and multiple ankyrin repeat domains 1)
- MCTP1 (multiple C2 and transmembrane domain containing 1)
- MYH9 (myosin heavy chain 9)
- AKAP12 (A-kinase anchoring protein 12)
- NUP58 (nucleoporin 58)
- CALU (calumenin)
- EEF1A1 (eukaryotic translation elongation factor 1 alpha 1)
- CDCP1 (CUB domain containing protein 1)
- HSPA8 (heat shock protein family A (Hsp70) member 8)
- RIPK2 (receptor interacting serine/threonine kinase 2)
- EXT1 (exostosin glycosyltransferase 1)
- TMEM156 (transmembrane protein 156)
- PDE4D (phosphodiesterase 4D)
- TPM3 (tropomyosin 3)
- EIF4G2 (eukaryotic translation initiation factor 4 gamma 2)
- KTN1 (kinectin 1)
- POLR2A (RNA polymerase II subunit A)
- CAPRIN2 (caprin family member 2)
- BHLHE40 (basic helix-loop-helix family member e40)
- CDK17 (cyclin dependent kinase 17)
- PPP3CA (protein phosphatase 3 catalytic subunit alpha)
- MDM2 (MDM2 proto-oncogene)
- PNPLA8 (patatin like domain 8, phospholipase A2)
- CAP1 (cyclase associated actin cytoskeleton regulatory protein 1)
- HLA-A (major histocompatibility complex, class I, A)
- SGMS2 (sphingomyelin synthase 2)
- ANGPTL4 (angiopoietin like 4)
- FLNA (filamin A)
- UBR5 (ubiquitin protein ligase E3 component n-recognin 5)
- P4HB (prolyl 4-hydroxylase subunit beta)
- RAB1A (RAB1A, member RAS oncogene family)
- SLC7A11 (solute carrier family 7 member 11)
- CORO1C (coronin 1C)
- ADAM17 (ADAM metallopeptidase domain 17)
- TUT7 (terminal uridylyl transferase 7)
- TMF1 (TATA element modulatory factor 1)
- CALR (calreticulin)
- MAP1LC3B (microtubule associated protein 1 light chain 3 beta)
- SPTAN1 (spectrin alpha, non-erythrocytic 1)
- NFKBIZ (NFKB inhibitor zeta)
- RAPGEF2 (Rap guanine nucleotide exchange factor 2)
- ZBTB43 (zinc finger and BTB domain containing 43)
- DUSP6 (dual specificity phosphatase 6)
- RYBP (RING1 and YY1 binding protein)
- AAK1 (AP2 associated kinase 1)
- NAMPT (nicotinamide phosphoribosyltransferase)
- FER (FER tyrosine kinase)
- SPRED2 (sprouty related EVH1 domain containing 2)
- EPRS1 (glutamyl-prolyl-tRNA synthetase 1)
- UBC (ubiquitin C)
- G0S2 (G0/G1 switch 2)
- RPS2 (ribosomal protein S2)
- RECQL (RecQ like helicase)
- RLF (RLF zinc finger)
- ARL15 (ARF like GTPase 15)
- MAST4 (microtubule associated serine/threonine kinase family member 4)
- LNPEP (leucyl and cystinyl aminopeptidase)
- KMT2E (lysine methyltransferase 2E (inactive))
- EXOC6B (exocyst complex component 6B)
- ENO1 (enolase 1)
- WDFY3 (WD repeat and FYVE domain containing 3)
- LRRC8C (leucine rich repeat containing 8 VRAC subunit C)
- IL6ST (interleukin 6 cytokine family signal transducer)
- SMC4 (structural maintenance of chromosomes 4)
- ATP13A3 (ATPase 13A3)
- OGA (O-GlcNAcase)
- EZR (ezrin)
- STXBP1 (syntaxin binding protein 1)
- ZEB1 (zinc finger E-box binding homeobox 1)
- ANXA5 (annexin A5)
- SPTBN1 (spectrin beta, non-erythrocytic 1)
- KIF1B (kinesin family member 1B)
- PPFIBP1 (PPFIB scaffold protein 1)
- ADAM9 (ADAM metallopeptidase domain 9)
- TNFRSF10B (TNF receptor superfamily member 10b)
- SF3B2 (splicing factor 3b subunit 2)
- SF3B1 (splicing factor 3b subunit 1)
- DNAJC1 (DnaJ heat shock protein family (Hsp40) member C1)
- PHLDA1 (pleckstrin homology like domain family A member 1)
- ASNS (asparagine synthetase (glutamine-hydrolyzing))
- RTN4 (reticulon 4)
- CTTNBP2NL (CTTNBP2 N-terminal like)
- ANLN (anillin, actin binding protein)

Decreased expression (100):
- DLC1 (DLC1 Rho GTPase activating protein)
- MT2A (metallothionein 2A)
- ZNF438 (zinc finger protein 438)
- NAV3 (neuron navigator 3)
- FRMD6 (FERM domain containing 6)
- SEMA3A (semaphorin 3A)
- HDAC9 (histone deacetylase 9)
- SLC38A2 (solute carrier family 38 member 2)
- TTR (transthyretin)
- ARHGAP22 (Rho GTPase activating protein 22)
- CALD1 (caldesmon 1)
- TRIO (trio Rho guanine nucleotide exchange factor)
- FRMD4A (FERM domain containing 4A)
- FLNB (filamin B)
- LPP (LIM domain containing preferred translocation partner in lipoma)
- HMGA2 (high mobility group AT-hook 2)
- EIF4G3 (eukaryotic translation initiation factor 4 gamma 3)
- ANKRD17 (ankyrin repeat domain 17)
- ARHGEF28 (Rho guanine nucleotide exchange factor 28)
- RPL35A (ribosomal protein L35a)
- IFI16 (interferon gamma inducible protein 16)
- NF1 (neurofibromin 1)
- NABP1 (nucleic acid binding protein 1)
- BNC2 (basonuclin zinc finger protein 2)
- RAB3IP (RAB3A interacting protein)
- PCNX4 (pecanex 4)
- RPL12 (ribosomal protein L12)
- NAP1L1 (nucleosome assembly protein 1 like 1)
- TMSB10 (thymosin beta 10)
- IQCJ-SCHIP1 (IQCJ-SCHIP1 readthrough)
- RPLP1 (ribosomal protein lateral stalk subunit P1)
- SMURF2 (SMAD specific E3 ubiquitin protein ligase 2)
- ZBTB20 (zinc finger and BTB domain containing 20)
- SUPT3H (SPT3 homolog, SAGA and STAGA complex component)
- PBX3 (PBX homeobox 3)
- HERC4 (HECT and RLD domain containing E3 ubiquitin protein ligase 4)
- SAMD4A (sterile alpha motif domain containing 4A)
- RPL9 (ribosomal protein L9)
- KRR1 (KRR1 small subunit processome component)
- FTL (ferritin light chain)
- RPS6 (ribosomal protein S6)
- MTHFD1L (methylenetetrahydrofolate dehydrogenase (NADP+ dependent) 1 like)
- RPLP2 (ribosomal protein lateral stalk subunit P2)
- DENND1A (DENN domain containing 1A)
- TCF12 (transcription factor 12)
- RAD51B (RAD51 paralog B)
- RPL34 (ribosomal protein L34)
- PRRC2B (proline rich coiled-coil 2B)
- PARD3 (par-3 family cell polarity regulator)
- RPS8 (ribosomal protein S8)
- RBPJ (recombination signal binding protein for immunoglobulin kappa J region)
- RPL37A (ribosomal protein L37a)
- RPL35 (ribosomal protein L35)
- RPL31 (ribosomal protein L31)
- RPS24 (ribosomal protein S24)
- RPS21 (ribosomal protein S21)
- DDAH1 (dimethylarginine dimethylaminohydrolase 1)
- TEAD1 (TEA domain transcription factor 1)
- RPL30 (ribosomal protein L30)
- MMAB (metabolism of cobalamin associated B)
- ASPH (aspartate beta-hydroxylase)
- RPS19 (ribosomal protein S19)
- PGK1 (phosphoglycerate kinase 1)
- PTK2 (protein tyrosine kinase 2)
- ADAMTS6 (ADAM metallopeptidase with thrombospondin type 1 motif 6)
- RBM25 (RNA binding motif protein 25)
- DIAPH3 (diaphanous related formin 3)
- RPL11 (ribosomal protein L11)
- LDHA (lactate dehydrogenase A)
- LARP4B (La ribonucleoprotein 4B)
- ALCAM (activated leukocyte cell adhesion molecule)
- ERC1 (ELKS/RAB6-interacting/CAST family member 1)
- HMGA1 (high mobility group AT-hook 1)
- MT1X (metallothionein 1X)
- SRPK1 (SRSF protein kinase 1)
- FHIT (fragile histidine triad diadenosine triphosphatase)
- RPL23 (ribosomal protein L23)
- CUX1 (cut like homeobox 1)
- LRPPRC (leucine rich pentatricopeptide repeat containing)
- SCMH1 (Scm polycomb group protein homolog 1)
- RAB7A (RAB7A, member RAS oncogene family)
- RPL4 (ribosomal protein L4)
- UBE3C (ubiquitin protein ligase E3C)
- ATRX (ATRX chromatin remodeler)
- RPL8 (ribosomal protein L8)
- MAP4 (microtubule associated protein 4)
- BIRC6 (baculoviral IAP repeat containing 6)
- NR6A1 (nuclear receptor subfamily 6 group A member 1)
- GNB1 (G protein subunit beta 1)
- RPL32 (ribosomal protein L32)
- CD274 (CD274 molecule)
- GOLGA4 (golgin A4)
- IMMP2L (inner mitochondrial membrane peptidase subunit 2)
- RIGI (RNA sensor RIG-I)
- SP100 (SP100 nuclear body protein)
- RPS23 (ribosomal protein S23)
- WSB1 (WD repeat and SOCS box containing 1)
- ENO2 (enolase 2)
- FNDC3B (fibronectin type III domain containing 3B)
- JMJD1C (jumonji domain containing 1C)

Gene set: Benztropine (mesylate)_RKO
Benztropine (mesylate) perturbation in RKO cell line (Tahoe Therapeutics)
